Gene list: BRD-A48237631_-666_MCF7_6.0_h_10.0_um
Species: Homo sapiens
Database: Harmonizome dataset LINCS L1000 CMAP Signatures of Differentially Expressed Genes for Small Molecules
Set type: small molecule perturbation
Association: gene-small molecule associations by differential expression of gene following small molecule perturbation
Measurement: gene expression by L1000 assay

Increased expression (32):
- CCL13 (C-C motif chemokine ligand 13)
- TOB1 (transducer of ERBB2, 1)
- BASP1 (brain abundant membrane attached signal protein 1)
- ADO (2-aminoethanethiol dioxygenase)
- TGFBI (transforming growth factor beta induced)
- SESN1 (sestrin 1)
- ALOX5 (arachidonate 5-lipoxygenase)
- SERPINE2 (serpin family E member 2)
- RFX5 (regulatory factor X5)
- KLF4 (KLF transcription factor 4)
- SFN (stratifin)
- ZDHHC11 (zDHHC palmitoyltransferase 11)
- FAS (Fas cell surface death receptor)
- TXNIP (thioredoxin interacting protein)
- RPS4Y1 (ribosomal protein S4 Y-linked 1)
- LGR5 (leucine rich repeat containing G protein-coupled receptor 5)
- DDB2 (damage specific DNA binding protein 2)
- DDX3Y (DEAD-box helicase 3 Y-linked)
- ANKRD10 (ankyrin repeat domain 10)
- AKR1C3 (aldo-keto reductase family 1 member C3)
- DDIT4 (DNA damage inducible transcript 4)
- LMNA (lamin A/C)
- MAFB (MAF bZIP transcription factor B)
- GDF15 (growth differentiation factor 15)
- EIF1AY (eukaryotic translation initiation factor 1A Y-linked)
- FOSL1 (FOS like 1, AP-1 transcription factor subunit)
- SELENOP (selenoprotein P)
- KDM5D (lysine demethylase 5D)
- 1060P11.3
- DUSP10 (dual specificity phosphatase 10)
- ABCB6 (ATP binding cassette subfamily B member 6 (LAN blood group))
- SIK1 (salt inducible kinase 1)

Decreased expression (12):
PLCB1, LPL, CNPY3, MATN2, NFIB, PAM, IGF2BP3, LMNB1, PXDN, XIST, RGS1, LAMA4
